Organism: Homo sapiens
Source: Enrichr library LINCS L1000 Chem Pert
Set type: genes differentially expressed after treatment with a drug or compound
Resource: https://clue.io/

Up-regulated or higher (42):
ABHD6, AHCYL2, ALDH9A1, ALDOA, AOX1, APOBEC3A, APOBEC3B, ARHGEF3, ATP1B1, BCL6, C2orf68, CEP104, CLEC1B, CSNK1E, CTNNAL1, CXCR5, CYP1A2, CYP2C9, DUSP7, EI24, ELL2, FERMT2, HHLA1, HLF, HNRNPH2,
IKZF1, ITIH3, KANSL1L, KARS1, KERA, LGALS8, LILRA5, MAMLD1, NALF2, PAX8, PGAM1, PGGT1B, RIPOR1, TAFAZZIN, XPNPEP1, ZNF10, ZNF148

Down-regulated or lower (55):
- REX1BD (required for excision 1-B domain containing)
- ATAD2 (ATPase family AAA domain containing 2)
- COPZ1 (coat protein complex I subunit zeta 1)
- CACNB1 (calcium voltage-gated channel auxiliary subunit beta 1)
- CASP10 (caspase 10)
- CHRNA4 (cholinergic receptor nicotinic alpha 4 subunit)
- AKR1C1 (aldo-keto reductase family 1 member C1)
- STK10 (serine/threonine kinase 10)
- DLEC1 (DLEC1 cilia and flagella associated protein)
- BRAP (BRCA1 associated protein)
- ANKRD12 (ankyrin repeat domain 12)
- CORO1A (coronin 1A)
- ADAM17 (ADAM metallopeptidase domain 17)
- CYLD (CYLD lysine 63 deubiquitinase)
- AVEN (apoptosis and caspase activation inhibitor)
- CENPM (centromere protein M)
- FAM53B (family with sequence similarity 53 member B)
- CDC5L (cell division cycle 5 like)
- ARHGAP25 (Rho GTPase activating protein 25)
- ABCA6 (ATP binding cassette subfamily A member 6)
- DDX19A (DEAD-box helicase 19A)
- TMED10 (transmembrane p24 trafficking protein 10)
- CNOT4 (CCR4-NOT transcription complex subunit 4)
- ARID1A (AT-rich interaction domain 1A)
- CA14 (carbonic anhydrase 14)
- BLNK (B cell linker)
- PDE4DIP (phosphodiesterase 4D interacting protein)
- EIF2S2 (eukaryotic translation initiation factor 2 subunit beta)
- CEP135 (centrosomal protein 135)
- CD81 (CD81 molecule)
- ABCA5 (ATP binding cassette subfamily A member 5)
- FBXW4P1 (F-box and WD repeat domain containing 4 pseudogene 1)
- DHRS2 (dehydrogenase/reductase 2)
- BLOC1S1 (biogenesis of lysosomal organelles complex 1 subunit 1)
- ADCY2 (adenylate cyclase 2)
- BAHCC1 (BAH domain and coiled-coil containing 1)
- RFNG (RFNG O-fucosylpeptide 3-beta-N-acetylglucosaminyltransferase)
- CLN3 (CLN3 lysosomal/endosomal transmembrane protein, battenin)
- NMT1 (N-myristoyltransferase 1)
- GZMK (granzyme K)
- NFX1 (nuclear transcription factor, X-box binding 1)
- IGFBP1 (insulin like growth factor binding protein 1)
- EP300 (EP300 lysine acetyltransferase)
- KPLCE (KPRP N-terminal and LCE C-terminal like protein)
- CLDN7 (claudin 7)
- AFF1 (ALF transcription elongation factor 1)
- CTNNA1 (catenin alpha 1)
- BCL2 (BCL2 apoptosis regulator)
- DPY19L2P2 (DPY19L2 pseudogene 2)
- NOS3 (nitric oxide synthase 3)
- RAB27A (RAB27A, member RAS oncogene family)
- ATP2B1 (ATPase plasma membrane Ca2+ transporting 1)
- ARHGAP35 (Rho GTPase activating protein 35)
- CAV1 (caveolin 1)
- HLF (HLF transcription factor, PAR bZIP family member)

Gene list: CPC003 HCC515 24H-bumetanide-10.0
